Organism: Homo sapiens
Source: Enrichr library LINCS L1000 Chem Pert
Set type: genes differentially expressed after treatment with a drug or compound
Resource: https://clue.io/

Up-regulated or higher (68):
- ABCE1 (ATP binding cassette subfamily E member 1)
- ACSF2 (acyl-CoA synthetase family member 2)
- AK2 (adenylate kinase 2)
- AKAP13 (A-kinase anchoring protein 13)
- ANAPC5 (anaphase promoting complex subunit 5)
- APOE (apolipoprotein E)
- ATP8A1 (ATPase phospholipid transporting 8A1)
- ATXN1 (ataxin 1)
- B9D2 (B9 domain containing 2)
- BEX4 (brain expressed X-linked 4)
- CBLL1 (Cbl proto-oncogene like 1)
- CCDC144A (coiled-coil domain containing 144A)
- CCKAR (cholecystokinin A receptor)
- CCNA2 (cyclin A2)
- CHRDL1 (chordin like 1)
- CLPX (caseinolytic mitochondrial matrix peptidase chaperone subunit X)
- CRBN (cereblon)
- CREB1 (cAMP responsive element binding protein 1)
- CTF1 (cardiotrophin 1)
- CYP1A2 (cytochrome P450 family 1 subfamily A member 2)
- CYP2E1 (cytochrome P450 family 2 subfamily E member 1)
- DNAJC9 (DnaJ heat shock protein family (Hsp40) member C9)
- DPF2 (double PHD fingers 2)
- DPT (dermatopontin)
- EHD2 (EH domain containing 2)
- ELP4 (elongator acetyltransferase complex subunit 4)
- EPS8 (EGFR pathway substrate 8, signaling adaptor)
- ERG28 (ergosterol biosynthesis 28 homolog)
- FBXO24 (F-box protein 24)
- FEM1B (fem-1 homolog B)
- FKBP1A (FKBP prolyl isomerase 1A)
- FZD9 (frizzled class receptor 9)
- GTSE1 (G2 and S-phase expressed 1)
- HNRNPA3 (heterogeneous nuclear ribonucleoprotein A3)
- HTR3A (5-hydroxytryptamine receptor 3A)
- IFNW1 (interferon omega 1)
- IGHM (immunoglobulin heavy constant mu)
- IL16 (interleukin 16)
- ITGB3 (integrin subunit beta 3)
- JMJD7 (jumonji domain containing 7)
- KCNMA1 (potassium calcium-activated channel subfamily M alpha 1)
- KLHL20 (kelch like family member 20)
- KRT31 (keratin 31)
- MAGOHB (mago homolog B, exon junction complex subunit)
- NAV2 (neuron navigator 2)
- NAXD (NAD(P)HX dehydratase)
- NOTCH1 (notch receptor 1)
- NPBWR2 (neuropeptides B and W receptor 2)
- NQO2 (N-ribosyldihydronicotinamide:quinone dehydrogenase 2)
- NR2F6 (nuclear receptor subfamily 2 group F member 6)
- NR4A3 (nuclear receptor subfamily 4 group A member 3)
- PDE4DIP (phosphodiesterase 4D interacting protein)
- PMP22 (peripheral myelin protein 22)
- PNLIPRP2 (pancreatic lipase related protein 2 (gene/pseudogene))
- PPFIBP2 (PPFIB scaffold protein 2)
- PPIA (peptidylprolyl isomerase A)
- PPP2R5D (protein phosphatase 2 regulatory subunit B'delta)
- RAD50 (RAD50 double strand break repair protein)
- TALDO1 (transaldolase 1)
- TANC2 (tetratricopeptide repeat, ankyrin repeat and coiled-coil containing 2)
- TAX1BP1 (Tax1 binding protein 1)
- TCF12 (transcription factor 12)
- TGM2 (transglutaminase 2)
- TRIM13 (tripartite motif containing 13)
- UBR7 (ubiquitin protein ligase E3 component n-recognin 7)
- VCL (vinculin)
- ZNF329 (zinc finger protein 329)
- ZWINT (ZW10 interacting kinetochore protein)

Down-regulated or lower (38):
- ANKRA2 (ankyrin repeat family A member 2)
- AQP1 (aquaporin 1 (Colton blood group))
- ARID5B (AT-rich interaction domain 5B)
- BMP1 (bone morphogenetic protein 1)
- BTN2A2 (butyrophilin subfamily 2 member A2)
- CALM1 (calmodulin 1)
- CALU (calumenin)
- CARMIL1 (capping protein regulator and myosin 1 linker 1)
- CCDC92 (coiled-coil domain containing 92)
- CDC40 (cell division cycle 40)
- CDK10 (cyclin dependent kinase 10)
- CENPC (centromere protein C)
- CLDN7 (claudin 7)
- CYP1A1 (cytochrome P450 family 1 subfamily A member 1)
- DOCK5 (dedicator of cytokinesis 5)
- DSN1 (DSN1 component of MIS12 kinetochore complex)
- EML3 (EMAP like 3)
- FMO2 (flavin containing dimethylaniline monoxygenase 2)
- HAVCR1 (hepatitis A virus cellular receptor 1)
- HLA-DMA (major histocompatibility complex, class II, DM alpha)
- HOMER2 (homer scaffold protein 2)
- HOXA10 (homeobox A10)
- JPT2 (Jupiter microtubule associated homolog 2)
- KCTD5 (potassium channel tetramerization domain containing 5)
- KLHL21 (kelch like family member 21)
- LINC01565 (long independently transcribed non-coding RNA 1565)
- NIPSNAP1 (nipsnap homolog 1)
- NOP14-AS1 (NOP14 antisense RNA 1)
- NOSIP (nitric oxide synthase interacting protein)
- PTPN1 (protein tyrosine phosphatase non-receptor type 1)
- RGS2 (regulator of G protein signaling 2)
- SYK (spleen associated tyrosine kinase)
- TIMM9 (translocase of inner mitochondrial membrane 9)
- TMEM97 (transmembrane protein 97)
- TSKU (tsukushi, small leucine rich proteoglycan)
- XBP1 (X-box binding protein 1)
- ZMYM2 (zinc finger MYM-type containing 2)
- ZNF862 (zinc finger protein 862)

Gene set: CPC004 HA1E 6H-paroxetine hydrochloride-10.0
